Organism: Homo sapiens
Source: Enrichr library LINCS L1000 Chem Pert Consensus Sigs
Set type: genes differentially expressed after treatment with a drug or compound
Resource: https://maayanlab.cloud/sigcom-lincs/#/Download

Up-regulated or higher (249):
STEAP1, MCM5, GLCE, ARPP21, ANXA1, CUL1, GJA1, SLC25A14, KLK2, SPRY1, SNAI2, NME4, MMP10, EPHB2, ZNF112, ELN, TIMP4, PSD3, SCO2, NES, PXDC1, CTSS, PRDX2, MDK, GRIA2,
NOP16, PAK1IP1, CSRP2, CYP2J2, MCAM, RACGAP1, CYTL1, KIF20A, ACTR3B, PIGB, ABHD6, TIMM9, TRAPPC13, EPS8, PLA2G2A, RASIP1, FBXL5, KCND3, PTMS, KCNN3, TRAPPC3, NKX3-1, GFAP, SLC4A4, CSGALNACT1,
CNOT4, TOGARAM1, PLEKHO1, TCAF1, AKAP12, MSMB, THAP7, AMD1, AMACR, RGS2, PEX6, NRIP1, TNNT1, IFI44, PLA2G7, SOD2, TGFBI, GRSF1, FZD10, MARCKSL1, TMEM158, C1R, TIMM17A, PTP4A2, SLC38A6,
CFI, COLEC12, PIR, GBP1, FOXF2, MTHFD1, LYPD1, CCNB2, ITGA7, COX7A1, LEF1, SLN, PDLIM3, FAM169A, PBLD, SDC2, SORBS2, RELN, TRIB2, PDGFC, PPFIA4, IVNS1ABP, CCDC86, PLCB1, TGM2,
TNC, NDUFA6, NUSAP1, CDK2AP1, TPSAB1, COTL1, HAUS3, SLBP, COCH, DNM1L, ACP5, GPNMB, SORBS3, SAMSN1, MRPS35, CASP10, DES, TUBD1, YEATS4, EMX2, ARPP19, CBX3, TIAM1, LGALS2, MPHOSPH9,
KRT13, EFNB2, TUBB6, GLRX2, TRIM9, GMPR, CYP1A1, CSF2RB, GREM1, TMSB15A, DMD, SCD5, LGALS1, HK2, TPD52L1, NRN1, FGL2, PRAME, BRINP3, MRPL2, REPIN1, ZIC1, TPSB2, MYBPC1, RHOBTB3,
TSEN2, APOLD1, ZYX, SOX9, UPK1B, S100A9, C5AR1, LY6E, SMPX, CADPS2, RANBP6, CYP1B1, NIPSNAP2, KANK1, BCHE, CD58, CDH18, DIXDC1, TWF1, PAX6, POSTN, OLFM1, PLPPR1, SUV39H1, MCOLN1,
OGDH, UQCRQ, S100A8, SALL1, ACTC1, TNFSF10, AP5M1, TOPORS, MT3, FSCN1, STATH, NPAS2, ACOT9, PDE4A, PCNA, ALDH1L1, AFG2B, ZNF518A, C1QA, PRUNE2, RAB11FIP2, CYP2E1, DNAJA3, NPTX2, MPPED2,
PPARG, PDLIM5, RNF6, ATP1A2, HMG20B, NR1H2, LYZ, SGK1, SLC6A8, MT1M, FHL1, LTF, ENO3, TFPT, FBXO11, FGFR3, ADGRG2, TSPAN12, KLK3, SUPV3L1, STK38L, FANCL, SLC6A12, WASF1, ATP2B2,
SPARCL1, RAB9A, VEGFA, CXCL9, TVP23B, HILPDA, S100A12, MNAT1, OPN3, PSTPIP2, MRPL19, LAP3, LPL, GCLC, PDLIM4, NIP7, INTS13, SLC39A8, MMP9, MECOM, LPAR6, IGFBP1, CNR1, SLC1A3

Down-regulated or lower (243):
AAMDC, ACAT1, ACP1, ADAM10, ADGRG6, AGPS, AHCY, AHNAK, AKR1B10, ALCAM, ALDOC, AP2B1, APBB2, AQP3, ARCN1, ARHGAP29, ASNS, ATF3, ATIC, ATP10B, AZU1, BACE2, BEX1, BIK, BLNK,
BST2, BTG2, CALCA, CAPRIN1, CCL20, CCN2, CDC20, CDH1, CDKN1A, CFD, CHGB, CNTN1, COBLL1, COG5, COQ8A, CPD, CREB1, CREB3L2, CRISPLD2, CRYBG3, CST6, CSTA, CTSG, CTSV, CTSZ,
CX3CR1, CXADR, CXCL14, CYB5R2, CYP4B1, DAD1, DCBLD2, DDIT4, DEFB1, DHCR24, DHCR7, DHDDS, DKK1, DLG5, DNAJC10, DYNC1I2, ECHDC1, EFHD1, EIF3F, EIF4A3, EIF5, ELF5, ERP29, ESD, ESRP1,
ESYT1, F3, FAS, FBN2, FCGBP, FEZ2, FLRT3, FZD6, GAB2, GAPDH, GATA3, GATA6, GLRX5, GNA15, GNAI1, GOLGB1, GORASP2, GSTM3, GULP1, HAL, HMGCS1, HOXB6, HOXB7, HPGD, HSPA6,
HSPD1, ID1, ID3, IDE, IDI1, IFI27, IL6ST, INSR, IRX5, ISG20, ISL1, ITGA6, ITGB1BP1, KCNK1, KCNS3, KLF6, KRT1, KRT18, KRT19, KRT2, L1CAM, LAMP1, LAPTM4B, LDLR, LPIN1,
LTA4H, MAL, MALL, MAOB, MAPK13, MATN2, MCL1, ME1, ME2, MFSD6, MICAL2, MKNK2, MYB, MYO1B, MYO6, NBPF10, NDN, NEBL, NEFM, NFASC, NR3C1, NT5E, ODC1, OGA, OPTN,
ORMDL2, OSBPL1A, PBX3, PDCD4, PDGFRL, PDIA6, PDZK1IP1, PEG10, PEG3, PI3, PIK3CD, PRDX6, PRKCH, PRNP, PROM1, PRSS3, PTGER3, PTPN1, QPCT, RAB11FIP1, RAB25, RAP1GDS1, RBMS1, REEP5, RFX5,
RGS4, RPS26, RPS4Y1, RPS6KA2, RRAS2, RTN3, RUNX1, S100A10, S100A14, SC5D, SCNN1A, SCUBE2, SDC1, SDC4, SELENOP, SEMA4D, SERINC3, SERPINA5, SERPINB2, SERPINB4, SFRP1, SGCE, SGPP1, SH3YL1, SIRT3,
SLC2A3, SLC43A3, SLC67A1, SMAD2, SMAP1, SPINK1, SPP1, SPRR3, SS18, SSR4, SST, STK39, STMN2, STXBP1, TACSTD2, TAF10, TALDO1, TGFBR2, TGFBR3, THBS2, TKT, TLE4, TMEM45A, TMEM9B, TNFAIP3,
TOX, TPD52, TRAM1, TRIM22, TRPS1, TSC22D3, TSPAN5, TTC39A, TUBB2A, TXNDC9, UCHL1, UNC13B, VAT1, VNN1, VTCN1, WWC3, YWHAZ, ZW10

Gene list: ARG-CSC-22
